Increased/decreased drug resistance in hTERT-RPE1, Illudin S 25.0 nM
Homo sapiens, BioGRID ORCS

Hit genes with a negative Z-score show increased sensitivity to Illudin S upon KO|Hit genes with a positive Z-score show decreased sensitivity to Illudin S upon KO

Cells: hTERT-RPE1 (Retinal Pigment Epithelium Cell Line)
Setup: Drug Exposure, 12 Doublings, Illudin S 25.0 nM
Phenotype: response to chemicals
Library: Toronto Knockout version 3 (TKOv3) (CRISPRn, knockout, iCAS9)
Format: Pool, positive and negative selection
Genes scored: 17821
Analysis: DrugZ
Hit criterion: Score.3 (FDR) < 0.01 OR Score.4 (FDR) < 0.01
Study: van der Weegen Y (2021), PMID 34108663

Hits (121):
- UVSSA (UV stimulated scaffold protein A): Z-score -17.3
- WHR1 (winged helix repair factor 1): Z-score -16.5
- ERCC8 (ERCC excision repair 8, CSA ubiquitin ligase complex subunit): Z-score -13.6
- MAD2L2 (mitotic arrest deficient 2 like 2): Z-score -11.4
- GTF2H5 (general transcription factor IIH subunit 5): Z-score -11
- RFWD3 (ring finger and WD repeat domain 3): Z-score -10.9
- RAD9A (RAD9 checkpoint clamp component A): Z-score -10.3
- ERCC6 (ERCC excision repair 6, chromatin remodeling factor): Z-score -10.2
- XRCC1 (X-ray repair cross complementing 1): Z-score -10.1
- ELOF1 (elongation factor 1): Z-score -9.78
- ERCC1 (ERCC excision repair 1, endonuclease non-catalytic subunit): Z-score -9.48
- RIC8A (RIC8 guanine nucleotide exchange factor A): Z-score -9.4
- APEX2 (apurinic/apyrimidinic endodeoxyribonuclease 2): Z-score -9.16
- HUS1 (HUS1 checkpoint clamp component): Z-score -9.04
- POLK (DNA polymerase kappa): Z-score -9.03
- ATP8B1 (ATPase phospholipid transporting 8B1): Z-score -9.01
- USP7 (ubiquitin specific peptidase 7): Z-score -8.67
- KEAP1 (kelch like ECH associated protein 1): Z-score -8.5
- DSCC1 (DNA replication and sister chromatid cohesion 1): Z-score -8.23
- CFAP20 (cilia and flagella associated protein 20): Z-score -8.09
- PIH1D1 (PIH1 domain containing 1): Z-score -8.03
- HMCES (5-hydroxymethylcytosine binding, ES cell specific): Z-score -7.95
- ERCC5 (ERCC excision repair 5, endonuclease): Z-score -7.86
- PDS5B (PDS5 cohesin associated factor B): Z-score -7.78
- UBE2G1 (ubiquitin conjugating enzyme E2 G1): Z-score -7.63
- EXO1 (exonuclease 1): Z-score -7.54
- XPA (XPA, DNA damage recognition and repair factor): Z-score -7.32
- STAG2 (STAG2 cohesin complex component): Z-score -7.26
- REV3L (REV3 like, DNA directed polymerase zeta catalytic subunit): Z-score -7.25
- PTPA (protein phosphatase 2 phosphatase activator): Z-score -7.19
- GNA13 (G protein subunit alpha 13): Z-score -7.03
- TIPRL (TOR signaling pathway regulator): Z-score -6.93
- ERCC4 (ERCC excision repair 4, endonuclease catalytic subunit): Z-score -6.75
- PKMYT1 (protein kinase, membrane associated tyrosine/threonine 1): Z-score -6.53
- GNA12 (G protein subunit alpha 12): Z-score -6.28
- RAD1 (RAD1 checkpoint DNA exonuclease): Z-score -6.15
- RTEL1 (regulator of telomere elongation helicase 1): Z-score -6.09
- HIRA (histone cell cycle regulator): Z-score -6.09
- PCGF1 (polycomb group ring finger 1): Z-score -6.07
- DOT1L (DOT1 like histone lysine methyltransferase): Z-score -6.06
- FBXW11 (F-box and WD repeat domain containing 11): Z-score -5.9
- AMBRA1 (autophagy and beclin 1 regulator 1): Z-score -5.89
- RAD51B (RAD51 paralog B): Z-score -5.82
- SCAI (suppressor of cancer cell invasion): Z-score -5.75
- SNRNP40 (small nuclear ribonucleoprotein U5 subunit 40): Z-score -5.73
- SPTLC2 (serine palmitoyltransferase long chain base subunit 2): Z-score -5.71
- SPTLC1 (serine palmitoyltransferase long chain base subunit 1): Z-score -5.67
- ATG7 (autophagy related 7): Z-score -5.63
- RAD18 (RAD18 E3 ubiquitin protein ligase): Z-score -5.53
- EIPR1 (EARP complex and GARP complex interacting protein 1): Z-score -5.51
- CYB5R4 (cytochrome b5 reductase 4): Z-score -5.49
- REV1 (REV1 DNA directed polymerase): Z-score -5.44
- PPP2CA (protein phosphatase 2 catalytic subunit alpha): Z-score -5.4
- LCMT1 (leucine carboxyl methyltransferase 1): Z-score -5.34
- SOCS3 (suppressor of cytokine signaling 3): Z-score -5.31
- FKBPL (FKBP prolyl isomerase like): Z-score -5.19
- DUT (deoxyuridine triphosphatase): Z-score -5.18
- CABIN1 (calcineurin binding protein 1): Z-score -5
- DTYMK (deoxythymidylate kinase): Z-score -4.99
- RNASEH2A (ribonuclease H2 subunit A): Z-score -4.96
- CREBBP (CREB binding lysine acetyltransferase): Z-score -4.88
- CHTF8 (chromosome transmission fidelity factor 8): Z-score -4.86
- ASF1A (anti-silencing function 1A histone chaperone): Z-score -4.85
- PPP4C (protein phosphatase 4 catalytic subunit): Z-score -4.8
- RAD17 (RAD17 checkpoint clamp loader component): Z-score -4.79
- ANKRD49 (ankyrin repeat domain 49): Z-score -4.78
- CERT1 (ceramide transporter 1): Z-score -4.72
- PDS5A (PDS5 cohesin associated factor A): Z-score -4.64
- PTBP1 (polypyrimidine tract binding protein 1): Z-score -4.59
- B4GALT5 (beta-1,4-galactosyltransferase 5): Z-score -4.54
- OGA (O-GlcNAcase): Z-score -4.54
- RAD51D (RAD51 paralog D): Z-score -4.51
- XRCC2 (X-ray repair cross complementing 2): Z-score -4.45
- PDE7A (phosphodiesterase 7A): Z-score -4.42
- PAXIP1 (PAX interacting protein 1): Z-score -4.41
- DNTTIP1 (deoxynucleotidyltransferase terminal interacting protein 1): Z-score -4.4
- ATR (ATR checkpoint kinase): Z-score -4.4
- TXNDC17 (thioredoxin domain containing 17): Z-score -4.39
- ANAPC15 (anaphase promoting complex subunit 15): Z-score -4.39
- ZFX (zinc finger protein X-linked): Z-score -4.38
- ATG9A (autophagy related 9A): Z-score -4.35
- RAB14 (RAB14, member RAS oncogene family): Z-score -4.34
- PPP6C (protein phosphatase 6 catalytic subunit): Z-score -4.3
- VPS37A (VPS37A subunit of ESCRT-I): Z-score -4.26
- DNM2 (dynamin 2): Z-score -4.25
- GABPB1 (GA binding protein transcription factor subunit beta 1): Z-score -4.17
- DCAF15 (DDB1 and CUL4 associated factor 15): Z-score -4.13
- ATP6V0C (ATPase H+ transporting V0 subunit c): Z-score -4.1
- FARS2 (phenylalanyl-tRNA synthetase 2, mitochondrial): Z-score -4.08
- TRAF2 (TNF receptor associated factor 2): Z-score -4.07
- ACTR6 (actin related protein 6): Z-score -4.07
- HEMK2 (HemK methyltransferase 2, ETF1 glutamine and histone H4 lysine): Z-score -4.07
- UBE3D (ubiquitin protein ligase E3D): Z-score -4.06
- GNB1 (G protein subunit beta 1): Z-score -4.05
- EP300 (EP300 lysine acetyltransferase): Z-score -4.03
- ATG101 (autophagy related 101): Z-score -4.03
- SUB1 (SUB1 regulator of transcription): Z-score -4.02
- GPAA1 (glycosylphosphatidylinositol anchor attachment 1): Z-score -4.02
- DHX35 (DEAH-box helicase 35): Z-score -4
- ATXN7L3 (ataxin 7 like 3): Z-score -3.98
- AIP (AHR interacting HSP90 co-chaperone): Z-score -3.97
- HMGXB3 (HMG-box containing 3): Z-score -3.96
- UBE2M (ubiquitin conjugating enzyme E2 M): Z-score -3.95
- BRD9 (bromodomain containing 9): Z-score -3.91
- KCTD10 (potassium channel tetramerization domain containing 10): Z-score 4.32
- KCTD5 (potassium channel tetramerization domain containing 5): Z-score 4.41
- CCM2 (CCM2 scaffold protein): Z-score 4.54
- GRK2 (G protein-coupled receptor kinase 2): Z-score 4.63
- ZFR (zinc finger RNA binding protein): Z-score 4.63
- SEC31A (SEC31 homolog A, COPII component): Z-score 4.68
- CDAN1 (codanin 1): Z-score 4.86
- KIRREL1 (kirre like nephrin family adhesion molecule 1): Z-score 5.62
- TAOK1 (TAO kinase 1): Z-score 5.72
- SAR1A (secretion associated Ras related GTPase 1A): Z-score 5.76
- MYBL1 (MYB proto-oncogene like 1): Z-score 5.82
- FRYL (FRY like transcription coactivator): Z-score 6.11
- GNAS (GNAS complex locus): Z-score 7
- RNF150 (ring finger protein 150): Z-score 7.14
- PDCD10 (programmed cell death 10): Z-score 8.08
- NF2 (NF2, moesin-ezrin-radixin like (MERLIN) tumor suppressor): Z-score 9.15
- PTGR1 (prostaglandin reductase 1): Z-score 16.2
